Gene set: Dronedarone
Species: Homo sapiens
Database: Enrichr library Proteomics Drug Atlas 2023
Set type: proteins whose abundance changes after treatment with a compound
Resource: https://www.nature.com/articles/s41587-022-01539-0

Up-regulated or higher (146):
ABHD15, ABHD2, ABLIM3, ADM, ALAS1, ALDOB, AMD1, AP1S1, AP5M1, ASNSD1, ATG2A, ATP5MF, B3GALNT1, B4GALNT1, BAHD1, BHMT, C1D, CAMK4, CCAR2, CCDC170, CCN1, CCN3, CCNB1, CCNF, CDC20,
CDC25C, CENPE, CENPP, CEP55, CEP57, CEP83, CERK, CGNL1, CLCN5, COL12A1, COX16, CPA4, DEAF1, DEPDC7, DIAPH3, DNAJC15, DPH5, ECD, ECT2, ELF4, ETV3, GPD1, HECW2, HMGCR, HMMR,
HYKK, IFRD1, IGFN1, IVNS1ABP, JPT2, KHK, KIF1B, KIF20B, LGALSL, LPIN1, LSM12, MAFF, MAST3, MCL1, MCM9, MELK, MINDY2, MRE11, MSMO1, MT1E, MT2A, MYH3, MYO3A, NADK, NDST2,
NDUFB8, NEDD8, NFE2L1, NKAP, NOL7, NOVA2, NR2F2, NRIP1, OBI1, ODC1, ODF2L, OTC, PABPC1, PANK3, PBK, PER2, PIP, PLD6, PLEKHN1, POLQ, PPP1R15B, PRELID1, PRKCQ, PRNP, PRR11,
PRXL2C, PSRC1, PWWP2B, R3HDM1, RAB3B, RFFL, RHOBTB3, RMI1, RPGRIP1L, RPL26, RPS26, SACK1D, SAMD4A, SAYSD1, SEMG2, SET, SH3PXD2A, SHPRH, SLC25A30, SLC30A1, SLC35B3, SLF1, SNAPC1, STC2, SYTL3,
TERF2IP, TFR2, TICRR, TIMM17A, TIMM23B, TLR3, TM2D3, TMED3, TOP2A, TRAF5, TRAF7, TTC39C, WDFY2, YBEY, ZNF317, ZNF430, ZNF431, ZNF480, ZNF584, ZNF616, ZNF675

Down-regulated or lower (144):
PET117 TBCEL CETN3 PAFAH1B3 YAP1 UBE2F CSTF2T GLO1 COL2A1 DNAAF2 IFT43 LSM1 PPP1R14B VSNL1 HPS4 LGALS3 HSPB1 TOM1L2 RXRG CDC37L1 BLOC1S3 PAFAH1B2 TMOD3 TNFRSF6B HINT2
OPTN TSSC4 TAF10 ATP5PD IGBP1 NUP62 TPM3 FKBP14 UBE2NL DFFA NAA38 TXN HPCAL4 SOD2 DAP PDRG1 MCOLN1 IRGQ BAG3 GCSH HINT1 FTH1 ACY1 PNPO EEF1B2
SF3B4 CCDC158 WTAP SOD1 MPZL2 NDUFV2 CNTLN PEX14 PRKCSH CALU MLH3 PSME1 CD2BP2 TPM4 TPP1 SGTA IKBKG RUNDC1 NR4A2 SLC16A6 KHSRP TYMP BOK CD58 SFN
CYB5B STMN2 CNBP CCS PDCD5 ZC3H6 CARHSP1 RCN1 EPS15L1 DDAH2 B2M LRP10 BICRA AKT1S1 ERICH5 LYPLA2 SELENOF UQCRB CDC26 UBE2G1 VPS37A RTRAF SIRT3 NSFL1C SGTB
COA6 RNF126 ZNF700 S100A6 PON3 MED8 POLR2M RAD23A ATOX1 NQO2 DNAH5 STMN1 TPM1 BCL10 PSAP TMUB1 LIFR ACTBL2 PPIE ZYX SUMF2 MIF HPCAL1 FKBP1A TIPIN
JPT1 CDA FAM114A1 ZNF524 RGN PAH PGRMC1 RAD23B SCRN1 ANKRD40 TANK PCMT1 PXN CALB2 GGT7 KITLG RNASET2 SEPTIN7 KLC3
